# UBAC2

Organism: Homo sapiens
Source: Harmonizome dataset LINCS L1000 CMAP CRISPR Knockout Consensus Signatures
Set type: gene perturbation
Association: gene-gene associations by differential expression of gene A following perturbation of gene B
Measurement: gene expression by L1000 assay

UBA domain containing 2.  (NCBI Entrez Gene Database, 337867)

Increased expression (249):
PUF60, LTF, ZDHHC6, GABRP, CA2, AKAP12, POLG2, SORL1, SFRP1, PROM1, PITX3, CXCL12, MTUS1, GPM6B, NTRK2, RGS5, ADD3, SOX9, CEACAM1, IGFBP4, LRIG1, DKK1, CX3CL1, BHLHE41, KRT14,
RCAN1, RASSF2, ZBTB18, DNAJC12, ALCAM, RRAGD, PODXL, HEY1, SRPX, ID4, FABP7, KRT23, FABP4, KHDRBS3, AMDHD2, LMO2, MBD1, CCN2, TIMM9, PDE4B, ABLIM1, DLK1, UGT2B28, A2M, ACTN1,
MCAM, GPRC5B, F13A1, MSX1, GOLM1, JMJD6, GALC, CXCL14, EGR3, TM9SF3, LGALS3BP, RUNX3, GATM, IGFBP2, ARID4A, CD93, HHEX, GAB2, FCGBP, MAOB, INSR, SLC5A6, ACSL5, IMPDH2, NES,
SHOC2, PDCD4, SLC39A4, OXTR, SCGB1D2, PADI2, IFI27, MALL, FGF9, PLAT, HSPA1A, RIPK2, SCRIB, MT1X, IL13RA2, FNBP1, HOXB7, IGLL1, TARP, LAMP5, CRYAB, CXCL5, CH25H, TACSTD2, CD74,
ASAP1, CHD7, NFASC, EDN3, KRT19, ROPN1B, RFTN1, IRS2, ISG20, SLC4A4, CTSG, MUC16, ADAMTS1, MPO, CXCL1, SCGB2A1, PLP1, SYNM, LY75, ABAT, ASCL1, SEC14L1, CFB, MAGED1, PLIN2,
NT5E, MAGEA3, CPSF1, KLK6, FBLN5, PFKFB3, KLF6, ELF5, ANK2, GNAS, AZIN1, MST1, C3, CLMN, KIF13B, EGR2, SERPINA1, IGF1, LAPTM5, TRAF3IP2, GOLGA8H, MXI1, NCAM1, SOBP, CEP170,
FAM107A, VLDLR, HOXB6, HUWE1, SIRPA, NRCAM, MAB21L2, FNDC3B, CD200, EIF6, FAR2, MARCKS, CNOT4, KRT7, MARCKSL1, AKT3, SOX17, ADAMTS5, BOP1, RRP12, ENG, UBR7, MT1G, EEF1D, PLXND1,
KPNA2, ENPP2, BGN, DEFB1, CDH5, HEY2, RAB40B, ADRA2A, KLHL21, TLE4, SELL, SPATS2L, PTHLH, UBR5, TMEM176B, MTDH, PALLD, PLCB1, ANPEP, FTO, CHST11, GRAMD2B, SLC22A4, TPM2, KRT5,
AP2A2, CCT5, TUBA1A, BAALC, MEN1, CP, ENTREP1, PDZK1, BBOX1, MYOF, LAPTM4B, SHLD2, TADA2A, MT1F, PRTN3, MS4A3, HSPH1, MKI67, GFAP, EHF, VWF, MACIR, CANX, PDGFD, IFI44L,
ZYX, SLC27A6, CASP7, SMYD2, EEIG1, SLF2, MYB, DRC9, ACLY, NBN, ANXA1, MT2A, ATP6V1C1, HSPA5, ADGRL4, LXN, ZNF7, IFIT1, ASPH, TPBG, EPCAM, LAIR1, IKZF1, TP53I3

Decreased expression (248):
GAPDH, SYNGR3, TIMM22, CD9, USP7, ARHGEF12, AKR7A2, FGFR3, NXN, NEFH, TUFT1, PLBD1, PERP, UQCR11, PHACTR2, TBC1D9, EMP3, SLC38A1, TMEM14B, NDUFA6, TXNIP, ADAM9, DNMT3A, IL7R, TPSAB1,
RXRA, PCP4, DEGS1, AKR1C2, GCHFR, NUPR1, TIMP3, CUX1, P4HA1, CCND2, TNNT1, TMEM134, TMEM158, S100A8, VSNL1, FOXF2, PRKCZ, MB, P3H2, ANXA4, ATP5MF, LYRM4, AGR2, SFTPD, PIEZO1,
PGAM1, DPM3, EPHB2, COLEC12, TGFBI, GUK1, STAM, LTBP1, CCL20, FBLN1, CST6, AKR1C1, BSG, ATP6V1F, CHKB, ITPR3, PLD3, EMP2, PPP1R3C, ELOVL4, CD52, COXFA4, SLC6A8, DMBT1, IMPA2,
PPP2R1B, TP53TG1, PPP1CA, MIR22HG, MMP3, S100A2, BTF3P11, FADS1, OAZ1, CTSK, ATP5MG, LSM4, NDRG1, SERF2, ZBTB20, ENSA, SLCO4A1, GALNT11, MMP9, GLO1, TMEM45A, CST3, CAV1, DHRS2, CYB5A,
ELOB, S100A9, PRDX2, RARRES2, HDDC2, EIF3L, GSTT1, UBE2D1, CLIC1, ATP2B2, CRY1, EIF1AX, SLC25A6, LYZ, CXCL9, KDM5D, TM7SF2, CDS1, HMG20B, HOPX, NPTX1, COL2A1, RAB11FIP1, IPO13, OLFM1,
S100A10, AHNAK2, CGA, RHOD, APRT, E2F2, PRPF40A, SLC3A1, ROBO1, SERPINF1, PUDP, POP7, RNF128, GTPBP8, ALDH3A2, NPM3, ALOX5, PIN1, PPT1, CD46, IKBKE, CTSH, FXYD2, TIMM8B, MMP12,
RPL10A, FAM13A, CRTAC1, DSE, PPM1B, MAOA, ACOT13, TPI1, GNG10, COMT, COPS4, PLA2G12A, LSM1, C2CD2, PRDX4, PFDN4, GPX2, COX7A2, SPON2, TSPAN9, TMEM106C, CIB1, BPHL, BBLN, MRPL48,
KCNMA1, PPP3CB, FZD2, UBR2, SLC17A7, LGR5, SH3GLB2, FXYD3, CDH3, UPK1A, MZT2A, WSB1, GNAO1, SNCG, COX6A1, HBS1L, PTPN13, TNS3, CYP4B1, COX16, CAPG, LSR, ZBED1, PDLIM5, NBL1,
NDUFB7, HMGN4, MYL6, CLDN1, CHIC2, BASP1, SFTPB, EXPH5, FTH1, TLE5, ATP5ME, GCLC, AP2S1, TLE2, SFTPA2, PAQR3, ACO1, ABCC5, NOTCH2NLA, KIF1A, SNED1, ATP5PF, KRR1, TSPO, ERLIN2,
TOX3, CAPZA2, SNHG32, RPS4Y1, LOXL2, ECHDC2, FILIP1L, TMSB15A, GLS2, POLR3B, GNMT, KANSL2, NMU, PGK1, PLA2G2A, SLC6A14, PRP4K, DHRS7B, CCN5, CCL19, NDUFB2, TOPORS, UFD1

Link: https://ncbi.nlm.nih.gov/gene/337867
